Organism: Homo sapiens
Source: Harmonizome dataset Tahoe Therapeutics Tahoe 100M Perturbation Atlas
Set type: drug perturbation
Association: gene-drug perturbation associations by differential expression of gene following drug perturbation
Measurement: gene expression by RNA-seq

Increased expression (100):
- PDE4D (phosphodiesterase 4D)
- EEF1A1 (eukaryotic translation elongation factor 1 alpha 1)
- ADAM10 (ADAM metallopeptidase domain 10)
- ZNF608 (zinc finger protein 608)
- TXNRD1 (thioredoxin reductase 1)
- VCL (vinculin)
- PKM (pyruvate kinase M1/2)
- PRELID2 (PRELI domain containing 2)
- DSCAM (DS cell adhesion molecule)
- GAPDH (glyceraldehyde-3-phosphate dehydrogenase)
- TJP1 (tight junction protein 1)
- BNIP3 (BCL2 interacting protein 3)
- EZR (ezrin)
- TMEM65 (transmembrane protein 65)
- GBE1 (1,4-alpha-glucan branching enzyme 1)
- EIF4A2 (eukaryotic translation initiation factor 4A2)
- MACROD2 (mono-ADP ribosylhydrolase 2)
- EEF1G (eukaryotic translation elongation factor 1 gamma)
- TTC3 (tetratricopeptide repeat domain 3)
- NCEH1 (neutral cholesterol ester hydrolase 1)
- NQO1 (NAD(P)H quinone dehydrogenase 1)
- RPL3 (ribosomal protein L3)
- EIF4B (eukaryotic translation initiation factor 4B)
- ASPH (aspartate beta-hydroxylase)
- SPTAN1 (spectrin alpha, non-erythrocytic 1)
- PRPF38B (pre-mRNA processing factor 38B)
- FNIP1 (folliculin interacting protein 1)
- TBC1D5 (TBC1 domain family member 5)
- PPP3CA (protein phosphatase 3 catalytic subunit alpha)
- AKAP9 (A-kinase anchoring protein 9)
- SEC23A (SEC23 homolog A, COPII component)
- EFNA5 (ephrin A5)
- GCNT1 (glucosaminyl (N-acetyl) transferase 1)
- FHIT (fragile histidine triad diadenosine triphosphatase)
- GOLGB1 (golgin B1)
- SMYD3 (SET and MYND domain containing 3)
- NFAT5 (nuclear factor of activated T cells 5)
- ZBTB20 (zinc finger and BTB domain containing 20)
- TXNIP (thioredoxin interacting protein)
- SFTPA2 (surfactant protein A2)
- MBD5 (methyl-CpG binding domain protein 5)
- AHCYL2 (adenosylhomocysteinase like 2)
- PDGFC (platelet derived growth factor C)
- TBC1D22A (TBC1 domain family member 22A)
- AHNAK (AHNAK nucleoprotein)
- MINDY2 (MINDY lysine 48 deubiquitinase 2)
- SERPINB1 (serpin family B member 1)
- SOX6 (SRY-box transcription factor 6)
- HIVEP2 (HIVEP zinc finger 2)
- APLP2 (amyloid beta precursor like protein 2)
- SLC38A2 (solute carrier family 38 member 2)
- ANKMY2 (ankyrin repeat and MYND domain containing 2)
- TMF1 (TATA element modulatory factor 1)
- USP47 (ubiquitin specific peptidase 47)
- NAB1 (NGFI-A binding protein 1)
- ZNF638 (zinc finger protein 638)
- MAP3K14 (mitogen-activated protein kinase kinase kinase 14)
- SPTBN1 (spectrin beta, non-erythrocytic 1)
- SPRY2 (sprouty RTK signaling antagonist 2)
- ALDH3A2 (aldehyde dehydrogenase 3 family member A2)
- RAB27B (RAB27B, member RAS oncogene family)
- ARRDC3 (arrestin domain containing 3)
- CITED2 (Cbp/p300 interacting transactivator with ED-rich tail 2)
- PYGB (glycogen phosphorylase B)
- YEATS2 (YEATS domain containing 2)
- ARL15 (ARF like GTPase 15)
- PPP1R15A (protein phosphatase 1 regulatory subunit 15A)
- PLK2 (polo like kinase 2)
- BNIP3L (BCL2 interacting protein 3 like)
- GOLGA4 (golgin A4)
- ZNF217 (zinc finger protein 217)
- MGAT5 (alpha-1,6-mannosylglycoprotein 6-beta-N-acetylglucosaminyltransferase)
- FLNB (filamin B)
- CDC42BPA (CDC42 binding protein kinase alpha)
- CDK19 (cyclin dependent kinase 19)
- METTL15 (methyltransferase 15, mitochondrial 12S rRNA N4-cytidine)
- FAM91A1 (family with sequence similarity 91 member A1)
- ANKRD36 (ankyrin repeat domain 36)
- ANKRD36B (ankyrin repeat domain 36B)
- RALGAPA2 (Ral GTPase activating protein catalytic subunit alpha 2)
- PSAT1 (phosphoserine aminotransferase 1)
- PARP4 (poly(ADP-ribose) polymerase family member 4)
- SBF2 (SET binding factor 2)
- ANXA3 (annexin A3)
- XRN1 (5'-3' exoribonuclease 1)
- TAS2R14 (taste 2 receptor member 14)
- UBC (ubiquitin C)
- PDXDC1 (pyridoxal dependent decarboxylase domain containing 1)
- SNX14 (sorting nexin 14)
- PDCD6IP (programmed cell death 6 interacting protein)
- CRYBG3 (crystallin beta-gamma domain containing 3)
- EEF2 (eukaryotic translation elongation factor 2)
- PLPP3 (phospholipid phosphatase 3)
- SOS1 (SOS Ras/Rac guanine nucleotide exchange factor 1)
- TM9SF4 (transmembrane 9 superfamily member 4)
- USP34 (ubiquitin specific peptidase 34)
- BACH2 (BACH transcriptional regulator 2)
- RB1CC1 (RB1 inducible coiled-coil 1)
- PHF21A (PHD finger protein 21A)
- BBS9 (Bardet-Biedl syndrome 9)

Decreased expression (100):
- PTMA (prothymosin alpha)
- HSPA5 (heat shock protein family A (Hsp70) member 5)
- HSP90B1 (heat shock protein 90 beta family member 1)
- RBMS3 (RNA binding motif single stranded interacting protein 3)
- CPED1 (cadherin like and PC-esterase domain containing 1)
- HSP90AA1 (heat shock protein 90 alpha family class A member 1)
- SSBP2 (single stranded DNA binding protein 2)
- FOXP1 (forkhead box P1)
- B3GALT1 (beta-1,3-galactosyltransferase 1)
- SCD (stearoyl-CoA desaturase)
- BMP10 (bone morphogenetic protein 10)
- PDE4B (phosphodiesterase 4B)
- RPL35A (ribosomal protein L35a)
- DLG1 (discs large MAGUK scaffold protein 1)
- NAP1L1 (nucleosome assembly protein 1 like 1)
- RPS8 (ribosomal protein S8)
- EPS8 (EGFR pathway substrate 8, signaling adaptor)
- ACTG1 (actin gamma 1)
- ZFAND3 (zinc finger AN1-type containing 3)
- NAMPT (nicotinamide phosphoribosyltransferase)
- HSPH1 (heat shock protein family H (Hsp110) member 1)
- TPT1 (tumor protein, translationally-controlled 1)
- MTHFD1L (methylenetetrahydrofolate dehydrogenase (NADP+ dependent) 1 like)
- KMT2E (lysine methyltransferase 2E (inactive))
- ARID4B (AT-rich interaction domain 4B)
- DIAPH3 (diaphanous related formin 3)
- WSB1 (WD repeat and SOCS box containing 1)
- NUCKS1 (nuclear casein kinase and cyclin dependent kinase substrate 1)
- NUP58 (nucleoporin 58)
- SLC1A3 (solute carrier family 1 member 3)
- HNRNPU (heterogeneous nuclear ribonucleoprotein U)
- HSPB1 (heat shock protein family B (small) member 1)
- ENOX1 (ecto-NOX disulfide-thiol exchanger 1)
- ARL6IP1 (ARL6 interacting reticulophagy regulator 1)
- RHEB (Ras homolog, mTORC1 binding)
- ECT2 (epithelial cell transforming 2)
- RPL34 (ribosomal protein L34)
- RPS24 (ribosomal protein S24)
- HMGB1 (high mobility group box 1)
- ELOVL5 (ELOVL fatty acid elongase 5)
- RPL13A (ribosomal protein L13a)
- RPLP1 (ribosomal protein lateral stalk subunit P1)
- NEBL (nebulette)
- RPS19 (ribosomal protein S19)
- RPL23 (ribosomal protein L23)
- ZNF438 (zinc finger protein 438)
- B2M (beta-2-microglobulin)
- ERO1A (endoplasmic reticulum oxidoreductase 1 alpha)
- UNC13A (unc-13 homolog A)
- DPYD (dihydropyrimidine dehydrogenase)
- KIF5B (kinesin family member 5B)
- RPL5 (ribosomal protein L5)
- HNRNPA2B1 (heterogeneous nuclear ribonucleoprotein A2/B1)
- RPLP2 (ribosomal protein lateral stalk subunit P2)
- RBM39 (RNA binding motif protein 39)
- GARS1 (glycyl-tRNA synthetase 1)
- MATR3 (matrin 3)
- RAB1A (RAB1A, member RAS oncogene family)
- RBM8A (RNA binding motif protein 8A)
- GLI3 (GLI family zinc finger 3)
- MKI67 (marker of proliferation Ki-67)
- ANKRD17 (ankyrin repeat domain 17)
- TOP2A (DNA topoisomerase II alpha)
- HNRNPD (heterogeneous nuclear ribonucleoprotein D)
- HNRNPH1 (heterogeneous nuclear ribonucleoprotein H1)
- PTK2 (protein tyrosine kinase 2)
- PNISR (PNN interacting serine and arginine rich protein)
- RPL31 (ribosomal protein L31)
- RPS21 (ribosomal protein S21)
- RLF (RLF zinc finger)
- PARD3 (par-3 family cell polarity regulator)
- USP3 (ubiquitin specific peptidase 3)
- FXR1 (FMR1 autosomal homolog 1)
- DDX5 (DEAD-box helicase 5)
- CUX1 (cut like homeobox 1)
- RPS3 (ribosomal protein S3)
- DEK (DEK proto-oncogene)
- HIBCH (3-hydroxyisobutyryl-CoA hydrolase)
- LMAN1 (lectin, mannose binding 1)
- PDE7B (phosphodiesterase 7B)
- ANKRD11 (ankyrin repeat domain 11)
- RPL38 (ribosomal protein L38)
- RPL37A (ribosomal protein L37a)
- PRRC2C (proline rich coiled-coil 2C)
- SEPTIN7 (septin 7)
- RPL36 (ribosomal protein L36)
- UBE2D3 (ubiquitin conjugating enzyme E2 D3)
- ENO1 (enolase 1)
- PRG2 (proteoglycan 2, pro eosinophil major basic protein)
- KPNB1 (karyopherin subunit beta 1)
- MKLN1 (muskelin 1)
- TNFRSF11B (TNF receptor superfamily member 11b)
- NUFIP2 (nuclear FMR1 interacting protein 2)
- RPS25 (ribosomal protein S25)
- IPO7 (importin 7)
- TCF7L2 (transcription factor 7 like 2)
- PABPC1 (poly(A) binding protein cytoplasmic 1)
- PKP4 (plakophilin 4)
- ASXL1 (ASXL transcriptional regulator 1)
- CALM2 (calmodulin 2)

Set: Bicalutamide_SNU-1
Bicalutamide perturbation in SNU-1 cell line (Tahoe Therapeutics)
